Organism: Mus musculus
Source: Enrichr library RNAseq Automatic GEO Signatures Mouse
Set type: genes differentially expressed between conditions of a GEO RNA-seq study

Up-regulated or higher (249):
Myc, Hk2, Irf1, Fam133b, Ighv1-12, Cd274, Ifi205, Gimap3, Pdcl3, Tgtp1, RP23-296K6.1, Gpatch4, Timm21, Anp32a, Zfp36, Gm18537, Gm29013, Tnfaip3, Ighv1-50, Stat1, Cpe, Pnrc1, Ido1, Prf1, Pcdhga8,
Gzmb, Kmt5a, Snhg11, Cd8a, Paip2, Nkap, Celf2, Nab1, Nmi, GM9747, Nfyb, Irgm1, Nck2, Twist1, Rbm8a, Ifi47, Klf6, Ms4a4d, H2-Q6, Taf1d, Utp3, Gbp3, Nfkbia, Sltm, Ralbp1,
Jkamp, Ccng2, Ptpre, Muc6, H2-Q4, Apol7e, Pura, Zbp1, Gimap6, Iigp1, Trac, Rap1a, Bdnf, Hmgn3, Serpine1, Gbp5, Apol10b, Eif4a2, Hmgb2, AI606181, Gvin2, Llph, Serbp1, Nfkbiz, Il2rg,
Metap2, Mndal, Ms4a4b, Ighm, Rac2, Mt1, Ifi211, Gm10401, Hbegf, Sptssa, Icos, Rheb, Mid1, Mbd2, Gbp8, Crem, Gbp4, Klrc1, Rbms1, B2m, Dync1i2, Yipf4, Pdgfa, Iigp1c, Srsf5,
Xaf1, Ubd, Batf2, Pdap1, Vegfa, Cxcl11, Cytip, Ctla4, Erdr1x, Cfap69, Serpina3g, Cxcl9, Ramac, Vapa, Srp9, Csnk1e, Rdh10, Gm17334, Serpina3f, Sdccag8, Cd19, Fkbp3, Rnf149, Gbp7, Gbp10,
Wsb1, Lyar, Abracl, Clk1, Eif5b, Ptma, Gadd45a, Igtp, Trappc6b, Trbc1, GM11027, Rnf19b, Lck, Ccl2, Hes1, Hnrnpm, Ap3s1, Rsrp1, Las1l, Gm12250, Lat, Chic2, Lsmem1, Gbp6, Ighg2b,
Serpinb6b, Gm4841, Serpinc1, Tgtp2, Cd3d, Otud1, Themis, Wbp4, Gm29216, Gm42715, Tcf4, Pmaip1, Anp32b, Nr4a2, Cd22, Itk, Rbm25, Mnat1, Cbx3, Klf4, Eif4e3, Mmachc, Fst, Zrsr2, Cd3g,
Bhlhe40, Eif2s2, Hmgb1, Ifi204, Ighg2c, Gbp2, Mt2, Ighg1, Serpinb2, Mtx2, RP24-560O24.2, Septin1, Mmp12, Sox4, Nos2, Gbp9, Tcim, Bccip, Rbm17, Cxcl10, Areg, Yaf2, Cxcl5, Gzma, Psmb9,
Casp4, Larp7, Ahsa2, H2-Q7, Nr2f1, Chmp5, Spp1, Nkg7, Hccs, Sgk1, Sh2d2a, Pdcd1, Gpr137c, Zc3h11a, Pabpn1, Socs1, Csf3, Thoc7, Angptl4, Fbxo33, Hoxa5, Srgn, Ms4a1, Tra2a, Coxfa4l3,
Phlda1, Sox9, Casp8, Trbc2, Ifng, Casp1, Rap1b, Igkc, Gzmc, Gimap4, Rps3a2, Rbm39, Dpysl2, Cxcl1, Ankrd1, Cyrib, Igkv2-137, Irgm2, Irf2bp2, Apol6, Ighd, Cd3e, Cd8b1, Il2rb

Down-regulated or lower (250):
Stra6, Emilin2, Mmp2, Tor4a, Col4a2, Gba1, Zxda, Siglec1, Stab1, Thbs1, Slc2a9, Sh3pxd2b, Mrc2, Acat2, Col12a1, Ldlr, AU040320, Psen1, Slc1a4, Abca2, Ak1, Apoe, Hspg2, Vmac, Fbln5,
Pik3r2, Scap, Sgsh, Zswim8, Fam120c, Apoc2, Galnt10, Ppp1ccb, Col6a1, Apc, Tmem63a, Ptk7, Mtmr9, Snrnp200, Vps13c, Fcgr1, Cx3cr1, Gtf3c4, Hyou1, Disp1, Gm2026, Zfp871, Flywch1, Hs1bp3, H6pd,
C1qb, Laptm5, Gm21985, Pkn1, Abca3, Slc7a5, Gemin4, Ttc7, Dhcr7, Tubgcp6, Fbxo10, Mtmr4, Zfp335, Stard9, Tbc1d20, Apc2, Kif13b, Gm10171, Flna, Gcn1, Nup188, Tfip11, Fdft1, Vps33a, Dglucy,
Aldh18a1, Ogdh, Fdps, Gm12397, Pcdhgc5, Tnxb, Lyz2, Lnpep, Nrde2, Cpxm1, Polr2a, Madd, Dync1h1, Tsc2, Pip4k2b, Lss, Ptges3-ps, Plxnb2, Prrg4, Cdon, Itpr3, Eln, Lrrc15, Cxcl14, Vps13b,
Fbxw8, Pcdhgc3, Tef, Amot, Ncor2, C1qtnf1, Vps13d, Mapk8ip1, Vps13a, Nfam1, Dchs1, Rptor, Trappc9, Rapgef1, Arhgef17, Trib3, Lysmd1, Poldip3, Cilp, Ndst1, Ogn, Dhcr24, Pgpep1, Gtf3c1, Eme2,
Add2, Adcyap1r1, Aqp1, Sdc3, Wdfy4, Ncapd2, Eif2b5, Mtcl2, 6430548M08Rik, Wdr6, Spon1, Pdxk, Gm2223, Piezo1, Pdgfrb, Zfp687, C4b, F13a1, Exoc7, Itm2a, Cd93, Fcrl2, Ubr4, Map3k13, Cad,
Ccr2, Gm13597, Mbtps1, Hgf, Megf8, Srebf2, Cmklr1, Fat1, Gm2a, Col18a1, Col6a3, Gm26992, Svep1, Adipor2, Postn, Abcb6, Fasn, Tgfbi, Syne3, Fem1a, Tspan9, Cep170b, Ptpn23, Chpf2, C1qc,
Fndc1, Ptpn14, Tbcd, Col1a2, Ppm1f, Tpcn1, Pi16, Plxna1, Mrc1, Def8, Ptar1, Rps6ka2, Pld4, Fads2, Tmem164, Rgp1, Slc12a4, Xpo4, Rab11fip5, Med22, C1qa, Nup214, Ephb4, Sirpa, Slc43a2,
Ubiad1, Trp53inp2, Galnt2, Fbn2, Slfn9, Csf1r, Ephx1, Casp9, Wdr81, Pramel12, Tnfrsf1b, Slc25a44, Farp2, Eif4ebp2, Hspa12b, Cds2, Sirpb1c, Myo1c, Gm28036, Lama5, Tbc1d16, Lrp1, Col14a1, Itgam, Zbtb40,
C3, Prmt2ip, Acaca, Mvd, Idi1-ps1, Slc35e1, Col1a1, Cybb, 5031439G07Rik, Islr, Man1b1, Sesn2, Rab3il1, Kcnab2, Pkd1, Cic, Pygb, Nomo1, Abcc3, Slc4a2, Col6a2, Arhgap35, Tenm4, Ddb1, Flnc

Gene set: Support Breast Opposing Ifn-Γ GSE159806 1
Study: GSE159806
